Organism: Homo sapiens
Source: Harmonizome dataset LINCS L1000 CMAP CRISPR Knockout Consensus Signatures
Set type: gene perturbation
Association: gene-gene associations by differential expression of gene A following perturbation of gene B
Measurement: gene expression by L1000 assay

Increased expression (249):
S100P, HBB, RNF167, IFI44L, MRPS16, ARG1, GBP1, PSMB9, IFI44, LCN2, CSRP3, LTF, IFRD2, CXCL12, SVIL, CD59, HOPX, MYBPC1, DDX60, IL32, NIBAN1, S100A12, MX1, ISG15, LGALS13,
HBD, SRPX, PPP3CB, CALML5, FGFR1, IFITM1, IFIT1, FABP4, RAD23B, DES, TNNC1, CD52, UBE2E3, DEFA4, CNN3, PI3, PRDX2, ACP3, AZGP1, GZMA, GSAP, SELL, DNMT3A, STEAP1, CXCL10,
MB, PLP1, IL1RN, ATRAID, SLN, CKM, CXCL13, PLN, H1-0, PKIA, DNAJA3, CD48, CD2, S100A8, CXCL11, TSPAN8, HERC5, LST1, BTN3A2, ANXA3, FABP7, MYO1C, MAL, PHLDA1, CLIC3,
PSMB8, HMBS, GPR65, XIC, MYH2, BST2, NEFH, ACTA1, AKR7A2, RIGI, CD69, CEP15, FXYD3, GZMB, HACD1, IFI6, FCN1, FEZ1, RSAD2, ICAM2, SLPI, BNIP3, TNNC2, CPVL, CXCL9,
PITX3, WWTR1, G0S2, CCL4, IFIH1, ABCA8, BTN3A1, GPR171, DCHS1, PTGER3, SOX9, BTN3A3, MNDA, RPS5, MYL2, TICAM1, S100A9, F2RL1, POLB, RER1, TMOD1, ANXA6, BIRC3, CYB5R1, SARS1,
CETN2, SLC22A4, PRKCA, CD3D, SSBP2, VNN2, IFITM2, BACE2, MYBPC2, MLPH, ZEB1, SLC25A12, PRMT1, KYAT3, AK4, MYL1, TARP, CHI3L2, HERC6, PHF11, IFITM3, KRT1, CEACAM8, PER3, MOCOS,
EPAS1, FHL1, TTC27, CYBRD1, OAS1, CLC, TTN, MYH1, CST7, CCL15, ZCCHC24, LCP1, SLC4A1, SP110, FGL2, PACSIN2, SKIC8, SCEL, RNASEH2A, BCL2A1, TNNI2, DHRS2, PHB2, IFIT5, HAX1,
GAPDH, FST, CRELD2, IFI35, TMEM187, TREM1, ANO10, TMEM38B, BMAL2, KLHL41, IFIT3, S100A7, RPL36, KLRB1, LRIG1, GSTA4, CDA, GIMAP4, GYG1, LRRC17, ALAS2, CCL5, ARID4A, DLEU1, POLE3,
NMT2, CHRDL1, SUPT4H1, CNN1, COQ8A, DNAJC9, LTA4H, IL2RB, FSTL1, HIKESHI, MRPL57, SUPV3L1, NSG1, RPP40, IFI16, ADK, GSTM3, OPTN, CST6, AURKB, NDFIP1, CCT4, PLAT, NEK7, UFSP2,
MYOZ2, LGALS3BP, SORBS1, PDIA3, ERAP2, TMEM254, ACAT2, NHS, PRDX4, MYOT, NXT1, SERBP1, ATP1A1, STAT1, APOBEC3A, MSMO1, CSDE1, IFI30, ADRA2A, TM4SF1, XAF1, SLC5A6, TMEM158, BCL11B

Decreased expression (249):
HOXC6, CARMIL1, TMEM176B, HSPA1A, TM9SF3, GPNMB, GNAS, CA12, INSR, GOLGA8A, GPRC5B, IPO13, UCP2, CYBA, SLC3A1, EPCAM, RPS4Y1, LAMB1, ASRGL1, EIF6, PNN, LAMP5, CPT1A, FNDC3B, MAP7,
TCTA, SMAD7, SLC75A1, CBX1, TYMS, HIP1R, ADM, ENPP2, PLXND1, PFKFB3, SGK1, ADCY1, SWAP70, LAMA5, CCN2, PFKL, CEACAM5, CNOT4, SPATA20, DOCK9, PLPPR4, PNISR, SCD5, CASP2, MXRA5,
PKD1P1, PLXNA1, SETBP1, CDH17, HSPA2, PERP, THSD7A, PLAAT3, AGAP1, ATP1B3, NDRG1, FARP1, STK26, BRD2, GADD45A, ASS1, KIAA0930, SOX4, MAOA, RASA4, KRT19, EZR, DST, HMGN3, NUSAP1,
CHEK2, RBM47, RABEP2, ENPEP, MGLL, HOXC10, HEPH, CTBP2, PELI1, SPINK1, TXN, KCNJ16, CTSZ, LIMS1, TMT1A, SEC14L1, NEAT1, TOX3, PTPRN2, BGN, DAB2, LRPAP1, LGALS4, IQCK, CYP27B1,
GRAMD4, KCNJ2, SEMA5A, CES3, DKFZP586I1420, DNMT1, DDAH1, GREM1, RAB40B, BAZ2A, SEMA6A, TMEM176A, PRKCSH, PROM1, UPK1B, MAGEA3, APOLD1, RAPGEF5, YWHAE, ANKRD11, EIF5B, IGF2R, ENGASE, KRT20, CASP10,
REV3L, FAT1, SEC62, CRIP1, HMGB2, CERS6, MAZ, CHD4, AOC1, DAPK1, VEGFA, SPON2, NBEA, PAPSS2, MYC, PPFIA1, FGFR3, MAN1A1, SASH1, ISYNA1, OPHN1, RSRC2, GSE1, SMARCC2, CCNG2,
PDE9A, ITGB5, WSB1, NCOR2, PLXNB1, SHANK2, ABCB1, SFPQ, DDX17, CXCL14, UTP3, SYT1, HNRNPA2B1, SLC29A1, SCAF11, CTSD, AEBP1, ITPK1, ZFC3H1, HNRNPA1, STX3, CYTIP, PABPC4, YES1, NPDC1,
GRINA, PCDH17, SCN3A, SLC12A2, PHIP, GRB7, RNASE1, GOLGA8H, BBS1, CLDN3, CSK, DTX4, ZNF721, CHST1, MID1, MTCL1, CACNA1D, SF3B2, MBD2, STAT6, NDUFV1, EPB41L3, DPEP1, CPSF1, NCK2,
PLXNB2, JAG2, CPSF6, PPP1R16B, XYLT1, DDX21, NETO2, IER5, STC1, HSF1, SLBP, FGF9, REG1B, CSRP2, LITAF, SLC20A1, UBAP2L, ATP8B1, ARID1A, USP22, HIPK2, TPBG, TXLNA, FBXW12, TIMM22,
VPS13C, U2SURP, NCAN, TCF20, RAP1GAP, COL11A1, COMT, AKT1, GALNT11, ALDH1A1, ZNF217, COL4A2, DNAJC2, IGF1R, CTSA, HEY1, KIF3B, GRK2, NPIPA1, MYRF, NOTCH2NLA, PCCA, SNF8, ANKRD12

Gene set: STAM
signal transducing adaptor molecule (SH3 domain and ITAM motif) 1. This gene encodes a member of the signal-transducing adaptor molecule family. These proteins mediate downstream signaling of cytokine receptors and also play a role in ER to Golgi trafficking by interacting with the coat protein II complex. The encoded protein also associates with hepatocyte growth factor-regulated substrate to form the endosomal sorting complex required for transport-0 (ESCRT-0), which sorts ubiquitinated membrane proteins to the ESCRT-1 complex for lysosomal degradation. Alternatively spliced transcript variants have been observed for this gene. [provided by RefSeq, Feb 2011] (NCBI Entrez Gene Database, 8027)
Link: https://ncbi.nlm.nih.gov/gene/8027
